# amyotrophic lateral sclerosis DOID-332 human GSE833 sample 1007

Organism: Homo sapiens
Source: Enrichr library Disease Perturbations from GEO
Set type: genes differentially expressed in disease samples or models against controls
Resource: http://www.ncbi.nlm.nih.gov/geo/

Up-regulated or higher (416):
STOM, KARS1, LPL, PFN2, PMP2, HSPB1, CTSD, DPYSL3, RPL39, SCRN1, RPS2, GLO1, RPS6, PGM1, HLA-DRA, RPL31, KANK1, EIF3F, RNF10, CETN2, RPSA, HMGB1, S100A11, PDLIM4, RPS21,
CSRP1, ALDH1A1, NONO, ITGB4, RPL32, PCDHGA9, RPL29P11, DSTN, RPS14, DAZAP2, RPL8, ZFP36L2, ESD, ERH, ARF4, CHI3L2, RPL35, PON2, RPL27, SSR4, LGALS9, ATP6V0C, RPS3A, YBX1, HSF1,
LOC100133951, RPL18, RPL17, PRCP, HLA-E, RNASE2, GPX1, RPS9, CAPNS1, AIP, HLA-DMB, PSMB1, ALDH6A1, C1S, RPL14, RPL28, LIPA, ATP6V1F, ADD3, AKR1A1, HLA-DQB1, ANXA11, POLR2J, SEPTIN7, ILF2,
PTMS, ATP5F1A, AQP1, LTF, SPTAN1, SEPTIN2, CYP27A1, MGST1, SPCS2P4, ID2B, NCSTN, RAB33A, NMB, TPT1, CD74, ITGB2, RPN2, GRN, AKR1B1, RPS25, CLDN5, GDF1, SPOCK2, TGFBI, PGAM1,
LDHA, APEX1, RNASE1, CKB, HLA-DPA1, OAZ1, RHOA, PARP1, RPL27A, TNFRSF1A, ATP5F1B, CST3, HADHA, GPM6A, RPLP2, RPL35A, ACO2, ASAH1, PSMB4, ACTN1, RPS23, MT1H, CAPG, RPS28, RPL23AP82,
FSCN1, FCER1G, LTA4H, AP2M1, APOC1, HSP90AB1, EIF3CL, TXNIP, MAOB, RHOC, PSMB3, LOC100133953, LAPTM5, IGKC, AP2B1, JUNB, H3P6, SQSTM1, RPL4, NME4, MT3, TMBIM6, TSPAN3, CANX, TAGLN,
UQCRC1, RPS16, MLC1, S100A10, CD59, LGALS1, BLVRB, DAD1, TST, RAC1, ANXA2, RPL3, CELP, CIB1, LOC100133583, S100B, IFI27, FTL, COX4I1, CPNE1, MAL, SLC25A5, PABPC1, EZR, CTSA,
MLF2, RAB31, COX5B, C4A, NEDD8, CYFIP1, CD63, PPP2R5A, SERPINA1, CD164, RPS8, NPM1, PLD3, XRCC5, APOD, HLA-A, SNURF, PLCD1, ELOC, ITPKB, ABLIM1, RPL18A, RRAS, PLP2, DUSP1,
OXA1L, SLC3A2, CCNI, TSPO, PTGDS, HLA-F, A2M, MT1E, AGT, RPS10, CIRBP, CYBA, ACTG1, MORF4L2, TUFM, AEBP1, GPX3, RPL13A, TMEM94, CLTC, CDKN1A, SMARCA4, STXBP3, SRP14, UQCRFS1,
ID3, RO60, DDR1, ATP6AP1, IGHG4, CD81, CD14, ATOX1, ECHS1, ZFP36, PCBP2, RPL21P46, MSN, RPS15A, CTSH, RACK1, RPL13, UBA52, CAP1, PSAP, CD9, MLEC, PSMD8, CD48, GNAS,
ACAP1, ATF4, YWHAZ, GUSBP11, CSTB, COX6B1, SPARCL1, RFTN1, S100A13, SDC4, RPS26P8, DDOST, RPS15, RPS18, HINT1, CHI3L1, GGT5, GM2A, PFN1, FABP5P9, KRT16, ACP5, MVP, EIF4H, SERPINA3,
IFI30, DYNLT1, CCND2, XRCC6, CNN3, HNRNPA1, DNM2, SEC61B, UBXN1, MDH1, MYLK, HMGA1, RPSAP26, CAPZA1, ARHGDIB, RLN1, GPX4, TUBA3C, PDXDC1, TAGLN2, CBR1, TRIM28, PSMD7, LRPAP1, SORD,
PRKCSH, BSG, C3, EIF1, CTNND2, USF2, EIF4A2, ALDH2, NDUFV2, ATIC, GPNMB, APLP2, SLC1A3, PSMA4, MARCKS, NACA, SERPING1, HLA-DMA, ARF3, PSMB2, CD37, NFKBIA, H1-10, SPARC, SLC25A6,
COX8A, PMP22, RPL10A, APOE, CD99, SNRPD2, VIM, FLNA, PMVK, ARSD, LGALS3, PTPRA, C1QB, FBP1, PFDN5, HLA-C, RPL36AL, RPS17, HMOX1, RPL7A, CEBPD, CRIP2, APOC4, NPC2, CHIT1,
CYB5R3, RPLP0, TCEA2, PARK7, RCN1, FUCA1, RPLP1, FCGRT, SREBF1, IFITM3, MT1M, EMP3, CFD, CD151, RPS19, IFITM1, MGP, B2M, CTNNA1, HEXB, MT1X, ARL6IP1, GSTP1, ADIRF, PTTG1IP,
TCEA1, RPS24, RGS1, RPS5, CLIC1, RER1, PPARG, ALOX5AP, ANXA5, RPS7, VDAC2, GUK1, RPL19, BST2, SND1, ATP5F1C, GSTM1, SERPINB6, NBL1, RPA2, AARS1, CD53, RPL12, ACTA2, TJP2,
FKBP8, MDK, RNF4, RPL11, EEF1G, GOT2, PALM, S100A1, RPS11, HYAL2, FKBP1A, DDR2, PSMB6, MIF-AS1, ODC1, LGMN

Down-regulated or lower (184):
SULT1A4, PDK2, MAST1, ENO1, LOC649970, UCHL1, COX7C, RAPGEF5, ATP1A3, STMN1, ASMT, RPS27A, NDRG1, ATXN2, NAAA, NEFM, DPF2, MAP4, SEMA3B, PLP1, COX6A1, FRMPD4, CD22, TF, MBP,
GPM6B, DNM1, CTDSP2, MAP1B, DGCR11, BCL3, TNXB, CD40, SNRNP70, PEBP1, CYP1A2, CAMK2G, SPRR1A, IRF5, DYNLL1, DHCR24, SOD1, EFNB3, POLD1, CTNNB1, UGT8, STMN2, CALM2, SLC28A1, HAS3,
GAPDH, GJB1, EVPL, ARHGAP4, PRKACG, CHKB, PEA15, ATP1B1, ACTB, TEF, QDPR, CTRC, TUBA1A, SELENOW, ST3GAL4, MYL6, PTPRN, IFI6, BTN3A2, HMGN2, F2RL2, PRDX1, MRPL28, GLI3, PRKAR1B,
RPL37A, SLC38A3, RPS29, SLC9A1, SH3GL3, NOS1, CNTN2, DPYSL2, FUS, CLCN1, APP, GPR37, ALK, RPL38, TMSB4X, NEFH, TAX1BP1, GDI1, PVALB, PPIA, FNTA, FEV, PAX8, EEF1A2, MOBP,
TP53BP2, CASC3, AANAT, SPP1, APOC3, MFGE8, CXADR, ITPKA, FEZ1, DMWD, HBA1, TBCB, FZD9, PAFAH1B1, ODF1, THY1, VAV1, YWHAH, HSP90AA1, RPL24, CRYAB, RPL41, MFAP4, PRKCZ, ADIPOQ,
ACLY, CHGA, SNRPN, NEFL, PCDH1, PSD, IFI44L, IGHMBP2, MAPK6, GRIN1, SELENOP, GRK6, GCK, BGN, ISG15, QSOX1, PTCH1, ENO2, MYL2, USP11, CSNK1E, SCG5, YWHAE, GPC1, BAD,
NEUROD2, EEF1A1, MT2A, TUBB3, RXRG, GRIA2, GCGR, FAM193A, COL16A1, ETFB, MYCLP1, FUT2, POLR2F, TNK2, SCN1B, GFAP, YWHAB, SERPINI1, CLU, APLP1, FGFR2, PRPH, CDKN1C, ATF6B, KLK6,
ENPP2, TCIRG1, ZNF91, ALPL, MYL11, AMPD2, PPP3CA, CNP, COXFA4

Study: GSE833
